Non-Genetic Allele Shape Hybridmousedrn GSE93787 1
Mus musculus, Enrichr library RNAseq Automatic GEO Signatures Mouse

Study: GSE93787
Set type: genes differentially expressed between conditions of a GEO RNA-seq study

Up-regulated or higher (250):
A930009A15Rik, Aagab, Abcc6, Abhd5, Ackr2, Adam17, Adamts12, Adgre1, Akap5, Aldh1a7, Ankrd16, Ankrd39, Ap4e1, Arhgap25, Arpp21, Aspm, Atg12, Atp11b, Atxn7l3b, AU021092, Bmp8b, Brca1, Brinp3, Bzw1, Calcr,
Calu, Casp2, Casp8, Ccdc28b, Ccdc80, Ccr1, Cd33, Cd34, Cdc42se2, Cdk4, Cemip2, Cers5, Cftr, Chfr, Cinp, Ckap2, Cldn5, Cmpk1, Cmya5, Col9a1, Col9a3, Crybb1, Cstf2, Ctsw, D630023F18Rik,
Depdc1b, Dera, Diablo, Dipk1a, Dipk2b, Dll4, Dmrta1, Dusp15, Ecscr, Ednra, Egfl8, Elovl2, Elovl4, Elovl6, Eml6, Epb41l2, Epcam, Ercc8, Erdr1x, Esam, Ezh2, F5, Fgfbp1, Fhl3, Fkbp1b,
Frem1, Fubp3, Fyn, Galnt11, Gm6612, Gm6767, Gm9673, Gnb4, Gng12, Gphn, Gpr17, Gpsm2, Gpx7, Gtf2h5, Guf1, H3f3b, Has2, Hdac3, Hmbs, Hmcn1, Hmgn3, Icam2, Igfbp3, Igfbp7, Igsf5,
Il2rg, Ing4, Ints10, Itga1, Itga4, Itpr2, Kcne5, Kctd5, Kdr, Kif15, Klhl13, Klhl5, Klhl6, Krt10, Lage3, Lama4, Lcorl, Leprot, Lhfpl2, Lhfpl3, Lmcd1, Lmo7, Loxl2, Lrrc42, Lrrtm4,
Lsm1, Ly75, Lyn, Lysmd4, Malrd1, Marchf8, Matn4, Mau2, Med10, Med8, Meox1, Mettl17, Mgst3, Mlh1, Mllt11, Mpzl1, Mrnip, Msantd1, Myct1, Naalad2, Natd1, Ncaph, Nit2, Nop56, Nrm,
Nup93, Nxpe4, Osmr, Otogl, Oxct1, Pcdh15, Pdgfra, Pdzrn3, Pecam1, Peli1, Pex19, Phf5a, Phldb2, Pi15, Pik3r3, Plat, Plpp5, Polr2d, Pop4, Ppfibp1, Ppib, Ppic, Prdm1, Prom1, Ptn,
Ptprd, Pum3, Pus7l, Pxdc1, Rai14, Ramp2, Rassf10, Rbm5, Reep3, Rgcc, Rgs5, Rilp, Rlf, Rnf122, Rnls, Rpl5, Rps12-ps5, Rras2, Rsu1, S100a3, Sla, Sh3bp4, Sike1, Slc16a1, Slc16a8,
Slc22a8, Slc26a6, Slc31a1, Slc35b1, Slc35b2, Slc35f5, Slc38a5, Slc40a1, Slco1c1, Snca, Snx4, Sox17, Srd5a1, Ssna1, Stap2, Stradb, Stx2, Tbc1d14, Tcf12, Tecta, Tek, Tet1, Tfpi, Them4, Thsd1,
Tmem100, Tmem154, Tmem169, Tmem18, Tmem255b, Tmem45a, Tmod3, Tmsb4x, Tnr, Tpk1, Traf3, Traf4, Trappc1, Tulp1, Txn1, Uaca, Ushbp1, Usp28, Vcan, Vhl, Vxn, Wwtr1, Zdhhc16, Zdhhc21, Zfand2a

Down-regulated or lower (250):
6430548M08Rik, Abcg1, Acbd4, Acly, Aff1, Ahcyl2, Alkbh5, Anxa11, Apln, Arl4d, Ass1, Atg13, Atg9b, Atpaf1, Bag1, Bag3, Baz1b, BC035947, Bcar3, Bcas3, Bhlhe41, Btbd19, Cables1, Calcoco1, Camk2a,
Camkk1, Cand1, Cap2, Cbx7, Ccdc136, Ccdc149, Ccdc78, Ccdc9b, Cd274, Cd300e, Cd82, Cdk18, Cds1, Cep120, Ces1d, Clip4, Cox7c-ps1, Cplx1, D630003M21Rik, Dcaf1, Dcaf12l1, Dennd5a, Dgkg, Dmp1, Dtx3l,
Dusp1, Eef1a1, Eef1g, Efhd1, Efhd2, Ehd4, Eif1, Eif4b, Epas1, Epb41l3, Espn, Ets2, Exoc3l4, Fads6, Fam76a, Fbxl21, Fbxo22, Fgfr2, Fhad1, Fosb, Frzb, Gm12752, Gm13456, Gm13981, Gm15459,
Gm16477, Gm19963, Gm6682, Gm7634, Gm8172, Gpatch4, Gria1, Gstm1, H2-K1, Habp4, Hdgf, Hipk3, Homez, Hsp90aa1, Il33, Inf2, Itfg2, Jade2, Jph1, Katnal1, Kcnj14, Kctd10, Kif13b, Kif16b, Klhl21,
Lats2, Ldlr, Lgals3bp, Mansc1, Map4, Mcc, Mfsd6, Mgme1, Micu1, Mroh7, Mta3, Myo1d, Nab2, Nckap1, Nckipsd, Ndel1, Ndrg1, Necab3, Nefh, Nek9, Nmnat2, Nmt1, Nnt, Nop14, Npc1,
Nr1d1, Nsun2, Ntn4, Nub1, Nup50, Odc1, Pacsin2, Parp4, Pcolce2, Pcsk6, Pde8a, Pdlim1, Pdxk, Peli3, Pex5l, Pfdn2, Pfkfb3, Pgrmc2, Phyhip, Pi4k2a, Pip4k2c, Plekha3, Plekhd1, Plekho2, Pm20d1,
Ppp1r21, Ppp2r5a, Prkar1b, Prr13, Prr35, Psmc5, Ptk2b, Ptpn3, Qng1, Rabl6, Ralbp1, Rapgef4, Rasd2, Rasgef1a, Rcan2, Rfwd3, Rhpn2, Rnd1, Rnf130, Rorb, RP23-389K5.5, RP24-144M14.5, Rpa1, Rpl19, Rpl19-ps10,
Rpl23, Rpl38-ps2, Rpl6, Rpl7-ps7, Rpl9-ps6, Rprd1b, Rps11, Rps24, Rrp7a, Rs1, Scaf11, Scd1, Scd3, Serpinb1a, Sfmbt1, Sft2d2, Spp1, Slc14a1, Slc35b4, Smad9, Smarca2, Soat1, Socs5, Sowahb, Spr,
Srp68, St3gal5, St6gal1, Stard10, Stip1, Stk24, Sun2, Supt6, Synpo, Syt5, Tanc1, Tap2, Tbc1d9b, Tent5a, Tgfb3, Tgfbr3, Timp3, Tlk2, Tm9sf2, Tmem106c, Tmppe, Tnfaip6, Tnfsf12, Tnk2, Tob2,
Tomm20, Tor1aip1, Trim45, Trim54, Trpm2, Tspan33, Ttc7b, Ttll10, Ttll5, Tut1, Upf2, Uso1, Usp31, Vdr, Vps33a, Vwa7, Wbp2, Wipf2, Wwox, Xaf1, Xpo7, Zbtb4, Zc3hav1, Zfp622, Zswim9
